# LJP005 HT29 24H-LDN-193189-10

Organism: Homo sapiens
Source: Enrichr library LINCS L1000 Chem Pert
Set type: genes differentially expressed after treatment with a drug or compound
Resource: https://clue.io/

Up-regulated or higher (214):
ABCA1, ACKR3, ADM, AIM2, AKAP9, ARC, ARID4B, ARL4C, ATF3, ATG101, ATP2B1, ATP6V1G1, BAG3, BASP1, BHLHE40, BMP2, BRD2, BRD4, BTAF1, BTG3, C3orf52, CADM1, CCN5, CCND1, CCNL1,
CD55, CD9, CDKN1A, CHIC2, CLU, COL9A2, COQ10B, CXCL1, CXCL2, CXCL3, CXCL8, CYTH1, DDIT3, DNAJA1, DNAJB2, DNAJB9, DNAJC2, DSP, DST, DUSP1, DUSP5, EGFR, EGR1, ELOVL5, EMP1,
EZR, F3, FGFBP1, FOS, FOSB, FOSL1, FOSL2, FOXO3, FZD10, GABARAPL1, GADD45A, GADD45B, GAL, GEM, GJA1, GOLGA8A, GPRC5A, H1-2, H2BC4, HBEGF, HDAC9, HERC5, HERC6, HLA-A, HLA-B,
HLA-C, HMOX1, HSPA1A, HSPA5, HSPA6, HSPH1, IDS, IER3, IER5, IFI27, IFI44L, IFIT1, IFRD1, IGF2BP3, IGFBP3, IL6, INSR, IRF1, ISG15, ISG20, JAG1, JMJD6, JUN, JUNB, JUND,
KCNK1, KDM3A, KDM7A, KLF10, KLF4, KLF6, KLHL21, KRT14, KRT15, KRT17, KRT5, KRT6A, KRT6B, KYNU, LAMA3, LAMB3, LAMC2, LAMP5, LDLR, LIF, LRP4, MAFF, MAP1LC3B, MAP7D1, MAPT,
MCL1, MIR22HG, MMP10, MT1X, MT2A, MX1, NAMPT, NFKBIA, NPC1, NR4A1, NR4A2, NR4A3, NRG1, NUP58, NXF1, ODC1, PCSK5, PDE2A, PDGFA, PELI1, PELO, PFKFB3, PHLDA1, PHLDA2, PLAUR,
PLK2, PLK3, PMAIP1, PMEPA1, PMP22, PPFIA1, PPP1R15A, PSD3, PTGS2, RALA, RBP1, RELB, RGS2, RHOB, RIOK3, RLF, RRAD, RRP12, RSRC2, SAT1, SCGB2A1, SCGB2A2, SEC61G, SERINC1, SERPINB2,
SERPINB5, SFN, SFRP4, SIK1, SLC2A3, SLC31A2, SMAD3, SNAI2, SOD2, SPARCL1, SQSTM1, STK17A, STOM, STX1A, SWAP70, TBX3, TFAP2C, TGFA, TNFAIP3, TNFAIP6, TNFRSF10B, TNIP1, TPD52L1, TRIB1, TSC22D2,
TUBB2A, TUFT1, TUT7, UFM1, UPP1, USP36, VEGFA, WIF1, YRDC, YTHDC1, ZBTB43, ZC3H12A, ZC3H15, ZNF165

Down-regulated or lower (148):
A2M ACAT1 ACP6 ACTN1 ADD3 ADGRG1 AKR1C3 ALDH1A1 ALDH5A1 ALOX5AP ANXA4 AOC1 APLP2 ARHGDIB ASS1 AURKA B3GNT1 BCHE BDH1 BIRC5 CASP6 CAT CCNA2 CCNB2 CCNG1
CDC20 CFTR CHRDL1 CLDN10 CLIC4 COL1A2 COMT CPA3 CRYZ CXCL12 CYBA CYFIP2 DAG1 DAPK1 DDAH1 DEFB1 DEPTOR DPYSL2 ECHS1 EHBP1 EPHX2 ERBB2 ERBB3 FAH FHL1
FXYD2 FXYD5 GATA2 GATM GGH GIMAP4 GIPC2 GPD1L GTF3A HADH HMG20B HMGCS2 HMGN3 HMMR HNMT HPGD HSD17B11 HSPB1 IDH1 IDH2 IFITM2 IGKC IGL IGLL1 IMPA2
ISYNA1 ITGA6 JADE2 JCHAIN KIF20A LBR LIG1 LOXL1 LYZ MAGEA12 MAGEA3 MAGEA6 MAGED1 MCUB METTL9 MGST2 MPST NCK2 NIPSNAP1 NME4 NNT NREP OLFM4 PAFAH1B3 PHGDH
PLAC8 PLCB4 PLK1 POLE2 PPA2 PPIC PPP1R14B PRDX2 PRKCA PRUNE2 PSAT1 PSMG1 PTER PXDN PXMP2 PYCR1 RAP1GAP RARRES1 RPS4Y1 RRM2 SELL SERPINB9 SESN1 SFRP1 SKP2
SLC37A4 SLC3A1 SORL1 SPARC SPINK1 SRC STMN1 TAX1BP3 TGFBR2 THYN1 TMEM106C TMPO TOP2A TP53 TPM1 TSPAN6 TST TUBB TYMS UGT2B28 UNG ZMYM3 ZMYND8
